Organism: Homo sapiens
Source: Enrichr library LINCS L1000 Chem Pert
Set type: genes differentially expressed after treatment with a drug or compound
Resource: https://clue.io/

Up-regulated or higher (63):
- AAK1 (AP2 associated kinase 1)
- ABL1 (ABL proto-oncogene 1, non-receptor tyrosine kinase)
- ADARB1 (adenosine deaminase RNA specific B1)
- ADH5 (alcohol dehydrogenase 5 (class III), chi polypeptide)
- AGER (advanced glycosylation end-product specific receptor)
- AKR7A3 (aldo-keto reductase family 7 member A3)
- AOX1 (aldehyde oxidase 1)
- APOC1 (apolipoprotein C1)
- APOE (apolipoprotein E)
- ARHGAP28 (Rho GTPase activating protein 28)
- ARHGAP33 (Rho GTPase activating protein 33)
- ARHGAP35 (Rho GTPase activating protein 35)
- BATF (basic leucine zipper ATF-like transcription factor)
- BLOC1S1 (biogenesis of lysosomal organelles complex 1 subunit 1)
- CA12 (carbonic anhydrase 12)
- CBFA2T2 (CBFA2/RUNX1 partner transcriptional co-repressor 2)
- CCDC22 (CCC complex scaffolding subunit CCDC22)
- CCL17 (C-C motif chemokine ligand 17)
- CDK2 (cyclin dependent kinase 2)
- CEBPZ (CCAAT enhancer binding protein zeta)
- CLPX (caseinolytic mitochondrial matrix peptidase chaperone subunit X)
- CMPK1 (cytidine/uridine monophosphate kinase 1)
- CPOX (coproporphyrinogen oxidase)
- CRISP3 (cysteine rich secretory protein 3)
- CRK (CRK proto-oncogene, adaptor protein)
- CRY2 (cryptochrome circadian regulator 2)
- CTF1 (cardiotrophin 1)
- CTSE (cathepsin E)
- CYB5B (cytochrome b5 type B)
- DDR2 (discoidin domain receptor tyrosine kinase 2)
- DLGAP4 (DLG associated protein 4)
- DNAJC9 (DnaJ heat shock protein family (Hsp40) member C9)
- DPT (dermatopontin)
- DSG2 (desmoglein 2)
- EHD1 (EH domain containing 1)
- ELAVL1 (ELAV like RNA binding protein 1)
- ELP4 (elongator acetyltransferase complex subunit 4)
- EN1 (engrailed homeobox 1)
- FBXO9 (F-box protein 9)
- GMNN (geminin DNA replication inhibitor)
- GNB1 (G protein subunit beta 1)
- GPER1 (G protein-coupled estrogen receptor 1)
- GTF3C1 (general transcription factor IIIC subunit 1)
- GYS1 (glycogen synthase 1)
- HLF (HLF transcription factor, PAR bZIP family member)
- HLTF (helicase like transcription factor)
- ISG20 (interferon stimulated exonuclease gene 20)
- KCNMA1 (potassium calcium-activated channel subfamily M alpha 1)
- MEAK7 (MTOR associated protein MEAK7)
- MSH6 (mutS homolog 6)
- NOTCH1 (notch receptor 1)
- NPHS2 (NPHS2 stomatin family member, podocin)
- NR0B2 (nuclear receptor subfamily 0 group B member 2)
- NR4A3 (nuclear receptor subfamily 4 group A member 3)
- NSUN5 (NOP2/Sun RNA methyltransferase 5)
- PMAIP1 (phorbol-12-myristate-13-acetate-induced protein 1)
- PPFIBP2 (PPFIB scaffold protein 2)
- PPIA (peptidylprolyl isomerase A)
- PTK2B (protein tyrosine kinase 2 beta)
- PTPN21 (protein tyrosine phosphatase non-receptor type 21)
- RETSAT (retinol saturase)
- RPL39L (ribosomal protein L39 like)
- SMC1A (structural maintenance of chromosomes 1A)

Down-regulated or lower (24):
- AASS (aminoadipate-semialdehyde synthase)
- ARHGAP28 (Rho GTPase activating protein 28)
- ARID1A (AT-rich interaction domain 1A)
- ASMTL (acetylserotonin O-methyltransferase like)
- BABAM2 (BRISC and BRCA1 A complex member 2)
- CALM1 (calmodulin 1)
- CDKN2D (cyclin dependent kinase inhibitor 2D)
- CEACAM5 (CEA cell adhesion molecule 5)
- CEP85 (centrosomal protein 85)
- CTNS (cystinosin, lysosomal cystine transporter)
- EBF2 (EBF transcription factor 2)
- EXT2 (exostosin glycosyltransferase 2)
- GRN (granulin precursor)
- HFE (homeostatic iron regulator)
- ITGB4 (integrin subunit beta 4)
- KHDC1L (KH domain containing 1 like)
- LAMC3 (laminin subunit gamma 3)
- LIMCH1 (LIM and calponin homology domains 1)
- PGRMC1 (progesterone receptor membrane component 1)
- PYY (peptide YY)
- UBE2J1 (ubiquitin conjugating enzyme E2 J1)
- URI1 (URI1 prefoldin like chaperone)
- WASHC3 (WASH complex subunit 3)
- XBP1 (X-box binding protein 1)

Set: CPC004 HA1E 24H-clemastine fumarate-10.0
